Nlrp2 Proinflammatory Chemotactic Proximal GSE123247 1
Homo sapiens, Enrichr library RNAseq Automatic GEO Signatures Human

Study: GSE123247
Set type: genes differentially expressed between conditions of a GEO RNA-seq study

Up-regulated or higher (250):
METRN CDH13 PLD5 ACSS3 JMJD8 METTL23 PCYOX1 PACSIN2 RNF144B FAM20C GPN1 TWIST2 TNIP1 BASP1 SOD2 ENPEP SPARC CDKN1C GNG11 OAF PDIA6 PSME4 BNIP3 SAA2 PNPLA3
PGAP6 AMDHD2 CPM ZNF3 COXFA4L3 TUBB2B ARHGAP31 RP5-1187M17.10 CYGB KIAA1217 PIGX NEO1 TMEM92 AUTS2 MYO1B CSF3 TBL1XR1 GCC1 FAH TPI1 METRNL TNFAIP8 LPIN1 CYRIA VAMP5
DND1 TMTC4 SEMA4F ZMYND8 SMAD3 NUDCD1 AAK1 MAN1A1 TGOLN2 PPIF METTL9 CXCL2 PAG1 PDXDC1 CD40 MRPS24 POU2F2 KCMF1 PPP1CB SNX8 TFPI2 MED21 SLC25A37 CD44 SDC4
QSOX1 NNMT NIBAN1 PDLIM4 ATXN1 GPRC5C C2orf68 CLMP RALA WNT5A AK4 CCNY GJB2 AP1S2 APPL2 BEND6 ENY2 ODAPH TFPI STAMBP GALNT6 LUM MTA3 CXCL1 NDE1
CCT4 HEG1 A1BG IL1B MRPL53 MMP24 CXXC5 RNF157 INSIG1 SSPN TFRC CLEC4E QPRT EHD3 KSR1 PSD3 HIP1 PAX8 RGS10 NMT2 ACTR2 HAPSTR1 CSPG4 ZNF395 EHBP1L1
MAPK13 FAM157A MXRA7 GEN1 IFT22 GSTM3 CTHRC1 PANX2 TLCD2 RHNO1 IL1R1 CXCL5 USP34 ZNF608 ATP6V1C2 SDC1 ZNF292 PRG4 RNASEH1 FOSL2 CD82 YWHAQ TMEM134 TMEM51 PDPN
AMPD3 COL6A1 RBM33 BHLHE41 NRP2 TLN2 ITGB8 PDE4A RP11-10O17.1 SPTBN1 MLPH PTPN18 TIMP2 AKR1B1 FUCA1 PRR11 ITGB1BP1 NFKBIZ RHOBTB3 SNTA1 P4HA2 CARHSP1 YWHAZ SNX17 EML1
G0S2 ROCK2 RASSF4 CHRD VEGFA CDKN2B USP13 C5orf63 HILPDA PNRC1 SCD CLMN FEZ1 RNF181 PHKG1 LITAF ACO1 HIVEP2 SVIL RAB1A RPS6KA2 RIN1 ALDH2 TSPAN9 PIK3CD
DERA BCAT1 FTH1 RAC2 TSPAN13 MAP7D3 CCDC88A HTATIP2 SMOX CCNI GPRC5B CA12 STAG3L2 CCDC149 SLC16A3 IAH1 NLRP2 SAA1 AC241585.1 CYP1B1 NBPF1 MMP2 UGGT1 POLD4 TNRC6B
LPP EIF3E TMPRSS2 TUNAR FAM161A PSAP RRM2 DSE ORAI2 SMIM3 ZC3H12A CXCL12 GTF2IP1 EBAG9 IFI27 TMSB10 ZC4H2 TCF7 MCTP1 SLCO2B1 TGM2 RNF24 SLC39A14 STC1 GTF3C1

Down-regulated or lower (250):
ABI3BP, ACTC1, ACTN4, ADAM23, ADAMTS1, ADAR, ADGRG6, AFAP1, AMIGO2, ANGPTL4, ANKRD1, ANKRD28, ANXA1, ANXA3, APOL1, ARF4, ARHGEF28, ARSJ, ATP10A, AXL, B2M, BDNF, BST2, C19orf33, C21orf91,
C5orf46, C9orf40, CAMK2D, CAPN12, CCN1, CCN2, CCN3, CCND1, CD24, CD55, CDC25A, CDH11, CELF2, CHCHD4, CHRFAM7A, CITED2, CKS2, CMIP, CMPK2, CNTN1, COL4A2, COL5A2, CRIM1, DAB2, DDX60,
DDX60L, DKK1, DNAJB4, DNER, DSEL, DTX3L, DUSP4, EDN1, EEF2, EPDR1, EPHA2, EPSTI1, F3, FAM107B, FAM174C, FBRSL1, FERMT2, FGF5, FLRT2, FOSL1, FOXA1, FOXC2, FOXG1, FOXP1, FST,
FSTL1, GADD45A, GAL, GALNT3, GBP1, GJA1, HAS2, HBEGF, HELZ2, HERC5, HERC6, HHIP, HLA-A, HLA-B, HLA-C, HLA-F, HOXA7, ICA1, ID3, IFI35, IFI44, IFI44L, IFI6, IFIH1, IFIT1,
IFIT2, IFIT3, IFIT5, IFITM1, IFITM2, IFITM3, IGFBP3, IGFBP5, IGFBP7, IRF7, ISG15, ISG20, JAG1, KLF2, KRT7, LAP3, LGALS3BP, LIMA1, LMO7, LTO1, LY6E, LY6K, LYSMD2, MACIR, MT1X,
MT2A, MTND2P28, MX1, MX2, MYADM, MYC, MYO5C, NAV2, NDUFA11, NEDD9, NEK7, NFATC3, NFE2L3, NFIA, NOG, NPDC1, NPR3, NR2F1, NT5E, NTN4, NUAK1, OAS1, OAS2, OAS3, OASL,
OXTR, PARP14, PARP9, PCDH10, PCDH7, PCSK7, PDE1C, PEBP1, PIGL, PLPP3, PLSCR1, PLXNA2, PML, PNMA2, PPM1K, PPP2R1A, PRKAA2, PRSS23, PSAT1, PSMB9, PSME2, PTRH1, RAD18, RGS4, RIGI,
RNF213, RPL14, RPL18, RPL18A, RPL23A, RPL28, RPL29, RPL32, RPL35, RPL36, RPL8, RPS15, RPS19, RPS28, RPS5, RSAD2, SAMD9, SAMD9L, SAMHD1, SDC2, SECTM1, SELENOK, SERPINE1, SERPINE2, SFRP1,
SGK1, SH3RF1, SHFL, SIX1, SLC20A2, SLC25A4, SLC29A1, SLC44A2, SLC4A7, SLC71A2, SOX9, SP100, SP110, SPIN1, SRGN, ST6GALNAC5, STIMATE-MUSTN1, SYDE1, SYNGR2, TAF2, TAP1, TBC1D2, TBC1D4, TFAP2A, TFAP2B,
TGFBR2, THBS1, THBS2, TIMP3, TLCD4, TLE4, TLL1, TLR4, TMEM123, TMEM255B, TRANK1, TRIM14, TRIM22, TRIM25, TRIM69, TXN, UBE2L6, UBE2S, UHRF2, UQCC5, USP18, WNT5B, YRDC, ZFAND5, ZNF503
